Cloxacillin (sodium)_CHP-212
Homo sapiens, Harmonizome dataset Tahoe Therapeutics Tahoe 100M Perturbation Atlas

Cloxacillin (sodium) perturbation in CHP-212 cell line (Tahoe Therapeutics)

Set type: drug perturbation
Association: gene-drug perturbation associations by differential expression of gene following drug perturbation
Measurement: gene expression by RNA-seq

Increased expression (100):
- AKAP12 (A-kinase anchoring protein 12)
- REV3L (REV3 like, DNA directed polymerase zeta catalytic subunit)
- VMP1 (vacuole membrane protein 1)
- LRFN5 (leucine rich repeat and fibronectin type III domain containing 5)
- SLITRK6 (SLIT and NTRK like family member 6)
- FNDC3B (fibronectin type III domain containing 3B)
- LSAMP (limbic system associated membrane protein)
- LINGO2 (leucine rich repeat and Ig domain containing 2)
- CEMIP (cell migration inducing hyaluronidase 1)
- THSD4 (thrombospondin type 1 domain containing 4)
- STAT3 (signal transducer and activator of transcription 3)
- IGFBP3 (insulin like growth factor binding protein 3)
- MYCN (MYCN proto-oncogene, bHLH transcription factor)
- UBR5 (ubiquitin protein ligase E3 component n-recognin 5)
- PDE4D (phosphodiesterase 4D)
- PCBP3 (poly(rC) binding protein 3)
- ANTXR1 (ANTXR cell adhesion molecule 1)
- PLAT (plasminogen activator, tissue type)
- PDE10A (phosphodiesterase 10A)
- PRKCA (protein kinase C alpha)
- FLT1 (fms related receptor tyrosine kinase 1)
- PPFIBP1 (PPFIB scaffold protein 1)
- MEF2A (myocyte enhancer factor 2A)
- ASCC3 (activating signal cointegrator 1 complex subunit 3)
- HSP90AB1 (heat shock protein 90 alpha family class B member 1)
- PTPRD (protein tyrosine phosphatase receptor type D)
- MACF1 (microtubule actin crosslinking factor 1)
- SET (SET nuclear proto-oncogene)
- VEGFA (vascular endothelial growth factor A)
- ASH1L (ASH1 like histone lysine methyltransferase)
- SMURF2 (SMAD specific E3 ubiquitin protein ligase 2)
- PTEN (phosphatase and tensin homolog)
- SLC2A3 (solute carrier family 2 member 3)
- SMC5 (structural maintenance of chromosomes 5)
- ATRX (ATRX chromatin remodeler)
- IMMP2L (inner mitochondrial membrane peptidase subunit 2)
- PTPRM (protein tyrosine phosphatase receptor type M)
- NPM1 (nucleophosmin 1)
- PCBP2 (poly(rC) binding protein 2)
- NBEA (neurobeachin)
- SLIT2 (slit guidance ligand 2)
- HIVEP2 (HIVEP zinc finger 2)
- MTHFD1L (methylenetetrahydrofolate dehydrogenase (NADP+ dependent) 1 like)
- TPM1 (tropomyosin 1)
- DST (dystonin)
- PACS1 (phosphofurin acidic cluster sorting protein 1)
- KPNA4 (karyopherin subunit alpha 4)
- TEAD1 (TEA domain transcription factor 1)
- MYH9 (myosin heavy chain 9)
- TET1 (tet methylcytosine dioxygenase 1)
- ITPRID2 (ITPR interacting domain containing 2)
- EGR1 (early growth response 1)
- ZNF644 (zinc finger protein 644)
- ADAMTS9 (ADAM metallopeptidase with thrombospondin type 1 motif 9)
- JMJD1C (jumonji domain containing 1C)
- ENAH (ENAH actin regulator)
- ADAMTS1 (ADAM metallopeptidase with thrombospondin type 1 motif 1)
- EXT1 (exostosin glycosyltransferase 1)
- HSP90AA1 (heat shock protein 90 alpha family class A member 1)
- RNF150 (ring finger protein 150)
- SLC6A6 (solute carrier family 6 member 6)
- RNF145 (ring finger protein 145)
- HNRNPC (heterogeneous nuclear ribonucleoprotein C)
- ZCCHC7 (zinc finger CCHC-type containing 7)
- SPARC (secreted protein acidic and cysteine rich)
- ARHGAP9 (Rho GTPase activating protein 9)
- PICALM (phosphatidylinositol binding clathrin assembly protein)
- RPL3 (ribosomal protein L3)
- EIF2AK2 (eukaryotic translation initiation factor 2 alpha kinase 2)
- FAM107B (family with sequence similarity 107 member B)
- FRMD5 (FERM domain containing 5)
- TMF1 (TATA element modulatory factor 1)
- MRTFA (myocardin related transcription factor A)
- NFKBIA (NFKB inhibitor alpha)
- TIMP2 (TIMP metallopeptidase inhibitor 2)
- RPTOR (regulatory associated protein of MTOR complex 1)
- HILPDA (hypoxia inducible lipid droplet associated)
- GPBP1 (GC-rich promoter binding protein 1)
- SYTL3 (synaptotagmin like 3)
- PDE3A (phosphodiesterase 3A)
- PAFAH1B1 (platelet activating factor acetylhydrolase 1b regulatory subunit 1)
- CADM1 (cell adhesion molecule 1)
- IGFBP5 (insulin like growth factor binding protein 5)
- CHD4 (chromodomain helicase DNA binding protein 4)
- ST6GALNAC3 (ST6 N-acetylgalactosaminide alpha-2,6-sialyltransferase 3)
- ZMIZ1 (zinc finger MIZ-type containing 1)
- PITPNC1 (phosphatidylinositol transfer protein cytoplasmic 1)
- DNM3 (dynamin 3)
- CCNL1 (cyclin L1)
- ZSWIM6 (zinc finger SWIM-type containing 6)
- PDLIM5 (PDZ and LIM domain 5)
- PRKCE (protein kinase C epsilon)
- PDGFRB (platelet derived growth factor receptor beta)
- FAM13A (family with sequence similarity 13 member A)
- KLHL13 (kelch like family member 13)
- GNG2 (G protein subunit gamma 2)
- BICD1 (BICD cargo adaptor 1)
- CALD1 (caldesmon 1)
- DNAJC7 (DnaJ heat shock protein family (Hsp40) member C7)
- PARD3 (par-3 family cell polarity regulator)

Decreased expression (100):
DDX1 HSPA5 PTMA GAPDH TRIB2 IGF2 VIM RPL23 RPS24 ACTG1 MEIS2 RPL38 SYT1 HSP90B1 GNAS NUFIP2 LMNA HIF1A COL1A1 KDM3A TMSB10 TPT1 NUCKS1 RNF213 RPLP1
NCOR1 LPIN1 RPL35A VDAC1 GARS1 FTL FMN1 PRRC2C UNC5C RPS27A GPC5 NPEPPS RPLP0 NAMPT ANXA2 WDR45B P4HA1 LMAN1 NCAM2 GOLGA4 RFC3 NREP UBE2H TRIO AKT3
SEPTIN2 OGA H3-3B SLC25A36 ARF1 CCND1 CDC27 PELI1 DLG1 LRP1B ZMYM2 HMGA1 MATR3 CALM2 CLTC MDN1 EDEM3 SOS1 TULP4 GNA13 LTN1 MARCKS PHF3 FKBP10 PRR11
LRPPRC SCD FOXK2 HERC4 RPL35 IQGAP1 BCAT1 TENT5A SRP72 RPL37A CANX HMGB1 ZNF804A FNBP4 BMERB1 USP3 SEC62 GDF15 RPL12 KPNB1 GPHN CD36 FBXL20 CRABP2 HMGB2
